Set: LJP006 MCF10A 24H-afatinib-0.12
Species: Homo sapiens
Database: Enrichr library LINCS L1000 Chem Pert
Set type: genes differentially expressed after treatment with a drug or compound
Resource: https://clue.io/

Up-regulated or higher (165):
ABHD4, ACKR3, ADIRF, AHNAK, AKR1C1, AKR1C2, AKR1C3, ALDH5A1, ANGPTL2, ANXA4, AOPEP, AOX1, APOD, ASS1, ATP2B1, ATP2B4, BCL6, BLVRB, BNIP3L, BST2, BTG1, C1R, C1RL, C1S, C3,
CAPN1, CBLB, CCNG2, CD14, CDC50B, CDR2L, CFB, CFD, CLEC3B, CLU, COL3A1, COL4A5, CP, CRYAB, CTSD, CYP4B1, DCN, DDR1, DEFB1, DNAJB2, DSP, EPHX1, F13A1, FBLN1, FBLN2,
FOLR1, FOSL2, FXYD3, GAA, GLUL, GPM6B, GPNMB, GRN, GSN, H2AC6, H2BC12, H2BC5, HBB, HCAR3, HIGD2A, HMOX1, HSPB8, ID2, IDH1, IDUA, IFI27, IFITM1, IGFBP3, IGFBP6, IL1R1,
ISG15, ITGAM, ITGB4, KLHL24, KRT19, KRT23, KRT6A, KYNU, LAMP2, LCN2, LGALS3BP, LUM, MAN1A1, MEIS1, MME, MTSS1, MUC1, MXRA5, NCK1, NDRG1, NFE2L1, NRCAM, NUPR1, OLFML2A, OPTN,
ORAI3, OSR2, P4HTM, PAM, PBXIP1, PDCD4, PDGFD, PDGFRA, PERP, PIK3C2B, PIK3R1, PPL, PROS1, PRSS8, PTN, PYCARD, QPRT, RAB9A, RARRES2, RASGRP1, RASSF2, RNF44, RPL31, S100A4, SCGB1A1,
SCNN1A, SCPEP1, SELENOP, SEMA5A, SERPINA3, SERPINF1, SH3YL1, SLC2A1, SLC2A5, SOD2, SOX4, SPATA20, SPINT1, ST6GALNAC2, STC2, STOM, STS, SULT1A1, SYBU, SYNE2, TATDN2, TCEAL4, TENT5A, TMEM45A, TMT1A,
TNFAIP2, TNS3, TNXB, TRIM22, TRIM29, TSC22D3, UST, VAMP8, VAV3, VNN1, VPS13B, VTCN1, WFDC2, YPEL5, ZIC1

Down-regulated or lower (170):
ANP32E, APOBEC3B, ASF1B, ASPM, ATAD2, AURKA, AURKB, AXL, BIRC5, BRCA1, BUB1, CCN1, CCNA2, CCNB2, CCND1, CCND2, CCNF, CDC20, CDC45, CDC6, CDCA3, CDH2, CDK1, CDKN3, CENPA,
CENPF, CENPM, CENPN, CENPU, CEP55, CKS1B, CKS2, COTL1, CSE1L, DBF4, DCBLD2, DCK, DEPDC1, DHFR, DLGAP5, DNAJC9, DONSON, DTL, DUSP4, DUSP6, EIF4E, EIF4EBP1, EIF5A, ENC1, ESPL1,
EXO1, EXOSC9, EZH2, FABP5, FEN1, FKBP11, FOSL1, FOXM1, GAL, GINS1, GINS2, GLIPR1, GTSE1, H2AZ1, H2BC8, H4C3, HBEGF, HJURP, HMGA2, HMGB2, HMMR, IER3, IFRD2, KIF11, KIF14,
KIF18B, KIF20A, KIF4A, LBR, LIG1, LMNB1, MAD2L1, MALL, MAP4K4, MCM10, MCM2, MCM3, MCM4, MCM5, MCM6, MCM7, MELK, MKI67, MYBL2, NCAPG, NCAPG2, NCAPH, NDC80, NEIL3, NEK2,
NETO2, NOP56, NPY, NRGN, NT5E, PARP2, PBK, PCLAF, PCNA, PHGDH, PHLDA1, PHLDA2, PIMREG, PLK1, PNP, POLE2, PRC1, PRIM1, PTTG1, RACGAP1, RANBP1, RFC2, RFC3, RFC4, RFC5,
RPS11, RRM1, RRM2, SEPTIN11, SERPINE2, SFRP1, SHCBP1, SLC20A1, SMC4, SMOX, SNRNP25, SNRPB, SPC25, SPRY2, SRM, SRSF6, SRSF7, STEAP1, STEAP1B, STMN1, STUB1, SUV39H1, TACC3, THBS1, TIPIN,
TK1, TMEM97, TMPO, TNC, TOP2A, TPX2, TRIP13, TSPAN8, TTK, TUBB4B, TUBG1, TYMS, UAP1, UBE2C, UBE2S, UPP1, VIM, VRK1, ZWILCH, ZWINT
